Gene list: Rimonabant_NCI-H2347
Species: Homo sapiens
Database: Harmonizome dataset Tahoe Therapeutics Tahoe 100M Perturbation Atlas
Description: Rimonabant perturbation in NCI-H2347 cell line (Tahoe Therapeutics)
Set type: drug perturbation
Association: gene-drug perturbation associations by differential expression of gene following drug perturbation
Measurement: gene expression by RNA-seq

Increased expression (100):
ITGA2, IGFBP3, PLEC, ACTG1, LAMB3, GAPDH, MYH9, POTEF, MSN, EXT1, HSP90AA1, DSPP, PGBD5, JUP, FLNA, IFI6, MYO5B, IFI27, RPL3, TNFRSF21, NR3C1, EGFR, VEGFA, SEPTIN9, VGLL3,
ATP2B4, MKI67, MT2A, RALGPS2, MAP1B, SMURF1, GPRC5A, KRT7, TACSTD2, FHIT, SEMA3B, MACF1, CD44, CREB3L2, AHNAK2, SH3RF1, RAB27B, NDRG1, CLDN4, MAP4K3, DCBLD2, INPP4B, SH3BGRL3, ENO2, BCL2L1,
ANO6, OAS3, G0S2, GLS2, NHS, IFIT1, NTN4, TUBB4B, EFNA5, CAB39, ANXA11, ELF3, SH3RF2, GPX4, DOCK5, CD59, SEMA3C, ANXA1, OCLN, ARHGAP5, TAPBP, BCAR3, ZNF185, DUSP10, RPS12,
MICAL3, BCL9L, TIMP2, IFI44L, TJP2, PRKCA, ABCA1, EEF2, ZFP36L1, RNF213, F2RL1, MCTP2, FZR1, ST14, SVIL, PLAUR, RASAL2, COL6A1, ADAM19, TNIP1, SEMA7A, TTC9, CDH15, ARHGAP20, PPP1R15A

Decreased expression (100):
HSPA5, HSP90B1, PTMA, TSC22D2, FAM13A, CANX, ARID4B, RAD21, MARCHF6, KMT2E, ERO1A, TMSB4X, SLC38A1, ASPH, NAMPT, FN1, S100A6, RPL35A, RBM39, GOLGA4, KDM3A, NPEPPS, FNDC3B, ZNF292, DYRK1A,
RBPJ, KDM5B, RLF, RAB1A, SPAG9, TPT1, ZFAND3, ATP1B1, PABPC1, RPL34, PTK2, GFPT1, GARS1, HMGB2, TRA2A, LIMCH1, GNAS, EIF1, ANXA2, TOP1, RPLP1, MATR3, RBM25, BZW1, TFG,
ZNF207, PJA2, PGK1, PARD3, CNOT2, TMEM263, TAF1D, CDC73, RPLP0, COPA, CALU, RPS6, ARL6IP1, PRRC1, COPB1, YWHAZ, RHEB, HELZ, SMURF2, USP3, SEC31A, GRB10, LMAN1, KMT2C, IFRD1,
FUT8, NPM1, RPS24, ARF1, CD2AP, RPS8, SCD, NAP1L1, ITCH, STRN3, PPP2R5E, UBE2D3, MAP4K5, G2E3, DHX15, PUM2, RNF145, TMSB10, SLMAP, PUM1, SEC23A, ACBD3, PAPOLA, TFRC, AP3B1
